Gene set: BRD-K75081836_-666_HEPG2_6.0_h_10.0_um
Species: Homo sapiens
Database: Harmonizome dataset LINCS L1000 CMAP Signatures of Differentially Expressed Genes for Small Molecules
Set type: small molecule perturbation
Association: gene-small molecule associations by differential expression of gene following small molecule perturbation
Measurement: gene expression by L1000 assay

Increased expression (91):
- RAB11FIP1 (RAB11 family interacting protein 1)
- CTSV (cathepsin V)
- HK1 (hexokinase 1)
- POLB (DNA polymerase beta)
- MT1X (metallothionein 1X)
- NPR3 (natriuretic peptide receptor 3)
- SPINK2 (serine peptidase inhibitor Kazal type 2)
- DCXR (dicarbonyl and L-xylulose reductase)
- ACOT7 (acyl-CoA thioesterase 7)
- NTS (neurotensin)
- GRN (granulin precursor)
- FOXO4 (forkhead box O4)
- STAT3 (signal transducer and activator of transcription 3)
- CYFIP2 (cytoplasmic FMR1 interacting protein 2)
- RIOK3 (RIO kinase 3)
- SKP1 (S-phase kinase associated protein 1)
- APLP2 (amyloid beta precursor like protein 2)
- ALDOC (aldolase, fructose-bisphosphate C)
- SYNGR3 (synaptogyrin 3)
- DNAJC6 (DnaJ heat shock protein family (Hsp40) member C6)
- DUSP6 (dual specificity phosphatase 6)
- OAT (ornithine aminotransferase)
- EFHD1 (EF-hand domain family member D1)
- CORO1A (coronin 1A)
- TM7SF2 (transmembrane 7 superfamily member 2)
- ST3GAL5 (ST3 beta-galactoside alpha-2,3-sialyltransferase 5)
- GM2A (ganglioside GM2 activator)
- SLC1A1 (solute carrier family 1 member 1)
- STXBP1 (syntaxin binding protein 1)
- TUBB3 (tubulin beta 3 class III)
- SYNGR2 (synaptogyrin 2)
- IFI6 (interferon alpha inducible protein 6)
- TXNIP (thioredoxin interacting protein)
- TUFT1 (tuftelin 1)
- CREG1 (cellular repressor of E1A stimulated genes 1)
- PLA2G15 (phospholipase A2 group XV)
- CYTH1 (cytohesin 1)
- CDKN1C (cyclin dependent kinase inhibitor 1C)
- BNIP3L (BCL2 interacting protein 3 like)
- FAM117A (family with sequence similarity 117 member A)
- ABCG1 (ATP binding cassette subfamily G member 1)
- PPARD (peroxisome proliferator activated receptor delta)
- VIM (vimentin)
- EIF5A (eukaryotic translation initiation factor 5A)
- CTR9 (CTR9 component of Paf1/RNA polymerase II complex)
- 1060P11.3
- IDI1 (isopentenyl-diphosphate delta isomerase 1)
- RAD9A (RAD9 checkpoint clamp component A)
- CCND3 (cyclin D3)
- KCTD12 (potassium channel tetramerization domain containing 12)
- COTL1 (coactosin like F-actin binding protein 1)
- HERPUD1 (homocysteine inducible ER protein with ubiquitin like domain 1)
- NOSIP (nitric oxide synthase interacting protein)
- PTPN1 (protein tyrosine phosphatase non-receptor type 1)
- TNFSF10 (TNF superfamily member 10)
- HSPA1A (heat shock protein family A (Hsp70) member 1A)
- TUBA4A (tubulin alpha 4a)
- HSDL2 (hydroxysteroid dehydrogenase like 2)
- MAP1LC3B (microtubule associated protein 1 light chain 3 beta)
- SERPINE1 (serpin family E member 1)
- EIF4A3 (eukaryotic translation initiation factor 4A3)
- PAPSS2 (3'-phosphoadenosine 5'-phosphosulfate synthase 2)
- ATG2A (autophagy related 2A)
- SMPD1 (sphingomyelin phosphodiesterase 1)
- GSTP1 (glutathione S-transferase pi 1)
- MEGF9 (multiple EGF like domains 9)
- ETV5 (ETS variant transcription factor 5)
- GNAI2 (G protein subunit alpha i2)
- GADD45B (growth arrest and DNA damage inducible beta)
- FCHO1 (FCH and mu domain containing endocytic adaptor 1)
- LDHB (lactate dehydrogenase B)
- NLRP2 (NLR family pyrin domain containing 2)
- SERPINB9 (serpin family B member 9)
- SEPTIN6 (septin 6)
- PRKAR2B (protein kinase cAMP-dependent type II regulatory subunit beta)
- G6PD (glucose-6-phosphate dehydrogenase)
- ACAD8 (acyl-CoA dehydrogenase family member 8)
- CPM (carboxypeptidase M)
- JPT1 (Jupiter microtubule associated homolog 1)
- ICAM1 (intercellular adhesion molecule 1)
- PRKCD (protein kinase C delta)
- ACLY (ATP citrate lyase)
- COG5 (component of oligomeric golgi complex 5)
- CA1 (carbonic anhydrase 1)
- MCOLN1 (mucolipin TRP cation channel 1)
- FUCA1 (alpha-L-fucosidase 1)
- ATP6V1D (ATPase H+ transporting V1 subunit D)
- PFKM (phosphofructokinase, muscle)
- ASMTL (acetylserotonin O-methyltransferase like)
- IMPA2 (inositol monophosphatase 2)
- TSPAN13 (tetraspanin 13)

Decreased expression (70):
ID1 WEE1 NETO2 ALCAM KRT13 EMG1 ANP32B PROM1 PHLDA1 AKR1C2 TGFBR2 LYZ ADGRG6 SPINK1 GPX2 PIK3R1 CASP7 MMP9 EXOSC8 EREG BTG1 ARPP19 ALDH3A1 TF IGF2BP3
NFE2L2 UBE2E3 UFC1 EIF5 MARCKS CAV1 KEAP1 FGFR3 NBN WTAP BMP4 MSLN GAS2 DPT SORBS2 BID CDKN1B LAMC1 SINHCAF RGCC KRT15 LPAR6 AUTS2 SYBU ADORA2B
PSCA SLC39A8 FRZB KRT19 LAMB1 USP22 MECOM STEAP1 GREM1 FOSL1 ATXN10 GPNMB LRRC41 AZGP1 ZMYND8 TOX3 RCN1 EPCAM INAVA S100P
